# Oxaprozin_CHP-212

Organism: Homo sapiens
Source: Harmonizome dataset Tahoe Therapeutics Tahoe 100M Perturbation Atlas
Set type: drug perturbation
Association: gene-drug perturbation associations by differential expression of gene following drug perturbation
Measurement: gene expression by RNA-seq

Oxaprozin perturbation in CHP-212 cell line (Tahoe Therapeutics)

Increased expression (100):
- AKAP12 (A-kinase anchoring protein 12)
- VIM (vimentin)
- HSP90B1 (heat shock protein 90 beta family member 1)
- GBE1 (1,4-alpha-glucan branching enzyme 1)
- HSP90AB1 (heat shock protein 90 alpha family class B member 1)
- NDRG1 (N-myc downstream regulated 1)
- ASPH (aspartate beta-hydroxylase)
- HSP90AA1 (heat shock protein 90 alpha family class A member 1)
- TOP2A (DNA topoisomerase II alpha)
- MEF2A (myocyte enhancer factor 2A)
- PCBP2 (poly(rC) binding protein 2)
- HILPDA (hypoxia inducible lipid droplet associated)
- DTNA (dystrobrevin alpha)
- IGFBP3 (insulin like growth factor binding protein 3)
- P4HA1 (prolyl 4-hydroxylase subunit alpha 1)
- PABPC1 (poly(A) binding protein cytoplasmic 1)
- FAM13A (family with sequence similarity 13 member A)
- PLAT (plasminogen activator, tissue type)
- RBPJ (recombination signal binding protein for immunoglobulin kappa J region)
- P4HB (prolyl 4-hydroxylase subunit beta)
- VEGFA (vascular endothelial growth factor A)
- PTMA (prothymosin alpha)
- NAP1L1 (nucleosome assembly protein 1 like 1)
- FN1 (fibronectin 1)
- UBA6 (ubiquitin like modifier activating enzyme 6)
- REV3L (REV3 like, DNA directed polymerase zeta catalytic subunit)
- BMPR2 (bone morphogenetic protein receptor type 2)
- CXXC5 (CXXC finger protein 5)
- CENPF (centromere protein F)
- QKI (QKI, KH domain containing RNA binding)
- SOX9 (SRY-box transcription factor 9)
- STC1 (stanniocalcin 1)
- NPM1 (nucleophosmin 1)
- NUCKS1 (nuclear casein kinase and cyclin dependent kinase substrate 1)
- RPS3 (ribosomal protein S3)
- TNIP1 (TNFAIP3 interacting protein 1)
- LSM14A (LSM14A mRNA processing body assembly factor)
- PDIA3 (protein disulfide isomerase family A member 3)
- AGAP1 (ArfGAP with GTPase domain, ankyrin repeat and PH domain 1)
- HELZ (helicase with zinc finger)
- CDH13 (cadherin 13)
- SEPTIN9 (septin 9)
- RPL35A (ribosomal protein L35a)
- ANXA1 (annexin A1)
- MSI2 (musashi RNA binding protein 2)
- SLC2A3 (solute carrier family 2 member 3)
- PHLDA1 (pleckstrin homology like domain family A member 1)
- EPAS1 (endothelial PAS domain protein 1)
- WDR45B (WD repeat domain 45B)
- LOXL2 (lysyl oxidase like 2)
- PTPN12 (protein tyrosine phosphatase non-receptor type 12)
- POTEF (POTE ankyrin domain family member F)
- ARF4 (ARF GTPase 4)
- TPM3 (tropomyosin 3)
- PRR11 (proline rich 11)
- SERPINE1 (serpin family E member 1)
- HSPD1 (heat shock protein family D (Hsp60) member 1)
- HMGB2 (high mobility group box 2)
- CENPE (centromere protein E)
- KIAA1217 (KIAA1217)
- ENO2 (enolase 2)
- GOLPH3L (golgi phosphoprotein 3 like)
- ADM (adrenomedullin)
- EIF2S2 (eukaryotic translation initiation factor 2 subunit beta)
- UACA (uveal autoantigen with coiled-coil domains and ankyrin repeats)
- ZFP36L1 (ZFP36 like 1 zinc finger CCCH-type)
- HIP1 (huntingtin interacting protein 1)
- COPB1 (coat protein complex I subunit beta 1)
- HDGF (heparin binding growth factor)
- PLIN2 (perilipin 2)
- HSPA9 (heat shock protein family A (Hsp70) member 9)
- TP53BP1 (tumor protein p53 binding protein 1)
- PTK2 (protein tyrosine kinase 2)
- PTPRM (protein tyrosine phosphatase receptor type M)
- PKM (pyruvate kinase M1/2)
- MEMO1 (mediator of cell motility 1)
- ZNF148 (zinc finger protein 148)
- IKBIP (IKBKB interacting protein)
- TAGLN2 (transgelin 2)
- HDAC9 (histone deacetylase 9)
- RFX2 (regulatory factor X2)
- GPRC5A (G protein-coupled receptor class C group 5 member A)
- IWS1 (interacts with SUPT6H, CTD assembly factor 1)
- KCNMA1 (potassium calcium-activated channel subfamily M alpha 1)
- DIAPH3 (diaphanous related formin 3)
- SLITRK6 (SLIT and NTRK like family member 6)
- ARHGAP9 (Rho GTPase activating protein 9)
- SMAP1 (small ArfGAP 1)
- SMARCA4 (SWI/SNF related BAF chromatin remodeling complex subunit ATPase 4)
- XPO1 (exportin 1)
- TPX2 (TPX2 microtubule nucleation factor)
- RTN4 (reticulon 4)
- SET (SET nuclear proto-oncogene)
- MTF2 (metal response element binding transcription factor 2)
- ATRN (attractin)
- CCDC88A (coiled-coil and HOOK domain protein 88A)
- PDK3 (pyruvate dehydrogenase kinase 3)
- NUF2 (NUF2 component of NDC80 kinetochore complex)
- JPT1 (Jupiter microtubule associated homolog 1)
- HMGA1 (high mobility group AT-hook 1)

Decreased expression (100):
SYT1 IGF2 FMN1 LSAMP TPST1 LGR5 MEIS2 VCL TCF7L2 NRG1 NCAM2 TLE4 LINGO2 KLHL13 DST COL3A1 PDE3A TMTC2 CACNA2D1 PTPRD MBD5 RBMS3 AOPEP FRMD4A COL4A5
PTPRK GLCCI1 EXT1 RIGI TANC1 HMBOX1 DDX5 TRIO RNF213 PDE10A PLEKHA5 LRFN5 BPTF SOS1 MAN1A1 ARID5B GAB2 NALF1 GREM2 SLC8A1 ANK3 MAP1B BCAS3 NFE2L2 THBS1
ZNF804A CACNB2 HIF1A NRP1 TAS2R14 PLCB1 ANGPT1 ZSWIM6 TRPS1 STXBP5 AKT3 NFKBIZ PTPN13 PLPP1 ZFC3H1 MBNL2 IFI16 FNDC3A HAND2 RALYL SH3PXD2B TAF1D NBEA RPL23 TENT5A
DLC1 FAM107B SIK2 STAT1 SCN9A ADAMTS9 HSPA5 CDH10 DNM3 MAP4 PDZRN3 RASSF8 UNC5C DNAH14 ANKS1B ANTXR1 BICD1 IRS1 AHNAK STK38L ACIN1 ADGRG6 PRPF3 TNFRSF19 GRK5
